# CPC006 SW620 6H-BRD-K92317137-10.0

Organism: Homo sapiens
Source: Enrichr library LINCS L1000 Chem Pert
Set type: genes differentially expressed after treatment with a drug or compound
Resource: https://clue.io/

Up-regulated or higher (155):
KNL1 B9D2 ARPC2 BCLAF1 FAM149B1 BBS4 CD44 DNAJC9 AQP1 CHRNA2 RASGRP2 HSP90B1 PPAN ELAVL1 HLTF ITGA2B COG7 KLF3-AS1 MAP2K2 IL16 ERG CEP68 NR0B1 HSD17B11 DKFZP434A062
MVB12B PRNP ENDOU CCL25 PTK2B ADAM28 BMP10 SH3BP5 GTSE1 JUN KBTBD2 PPIL2 ESR1 ARHGAP35 PPP1R14B DMWD MNAT1 CNOT3 NPRL2 XRCC4 CAPG EN1 APC2 ADRB2 NCK1
PPP2R5D ZNF329 ABCA4 RNMT DICER1 KANSL1L ZWINT AK2 SMC1A APBA1 FAIM GTF3C2 BTF3P11 CEP72 CARMIL1 CCHCR1 AURKA ATP2A3 BBIP1 CALU ACTG1 REEP5 ASRGL1 CHD8 ABCF2
LINC01565 PAX4 HEMK1 CNOT8 ARL4D GULP1 SLC5A6 XK AKAP13 NCR3 EFNB2 JPT2 PPFIBP2 ADD3 AP1M2 ADH5 DNAI2 CCR9 ANO10 ATP6V0A1 HLF CDC40 ATG9A ADCY2 C5
CLU COLGALT2 WASHC3 CCL17 CRYGB TLCD3A EPOR SLC14A2 RHOV ENSA AASS KLHL26 CTF1 CREB3L1 CCDC106 ARHGAP33 HNRNPA3 HUS1 OSBPL7 ANXA2P2 APMAP IFI44L ECPAS CYLD INO80B
SYNGR3 ARIH1 H2BC8 GTF2H3 ACSBG1 ARL4C TANC2 CDH3 ADAMTS7 POLD4 GJB3 FLJ42627 ASIC2 DNAH3 FAM50A MAIP1 CEP76 PLCE1 MAGOHB MIA2 CLN5 CPD BAP1 PTPN22 CSF3R
ASMTL NKAPD1 CCDC91 NR0B2 HBB

Down-regulated or lower (43):
- ACO2 (aconitase 2)
- ADCK2 (aarF domain containing kinase 2)
- AKIRIN2-AS1
- ANAPC5 (anaphase promoting complex subunit 5)
- ANKRA2 (ankyrin repeat family A member 2)
- ARTN (artemin)
- ASGR2 (asialoglycoprotein receptor 2)
- ATP6V0E1 (ATPase H+ transporting V0 subunit e1)
- BAD (BCL2 associated agonist of cell death)
- CASP10 (caspase 10)
- CBFA2T2 (CBFA2/RUNX1 partner transcriptional co-repressor 2)
- CDK16 (cyclin dependent kinase 16)
- CDKL5 (cyclin dependent kinase like 5)
- CEP104 (centrosomal protein 104)
- CIB2 (calcium and integrin binding family member 2)
- CNTNAP1 (contactin associated protein 1)
- COPB2 (coat protein complex I subunit beta 2)
- CRB1 (crumbs cell polarity complex component 1)
- DAXX (death domain associated protein)
- DENR (density regulated re-initiation and release factor)
- EGFR (epidermal growth factor receptor)
- EVA1B (eva-1 homolog B)
- FKBP4 (FKBP prolyl isomerase 4)
- GABBR1 (gamma-aminobutyric acid type B receptor subunit 1)
- GM2A (ganglioside GM2 activator)
- GNG5 (G protein subunit gamma 5)
- HROB (homologous recombination factor with OB-fold)
- NENF (neudesin neurotrophic factor)
- NPAS2 (neuronal PAS domain protein 2)
- NR3C1 (nuclear receptor subfamily 3 group C member 1)
- NR3C2 (nuclear receptor subfamily 3 group C member 2)
- NRIP3 (nuclear receptor interacting protein 3)
- OGDH (oxoglutarate dehydrogenase)
- OXCT1 (3-oxoacid CoA-transferase 1)
- PODNL1 (podocan like 1)
- PRKACA (protein kinase cAMP-activated catalytic subunit alpha)
- PSME2 (proteasome activator subunit 2)
- RPN1 (ribophorin I)
- SPAG7 (sperm associated antigen 7)
- STAT5B (signal transducer and activator of transcription 5B)
- TIMM17B (translocase of inner mitochondrial membrane 17B)
- TP53BP2 (tumor protein p53 binding protein 2)
- ZNF10 (zinc finger protein 10)
